# BRD-K76694128_DCC-2036_A549_24_h_3.33_um

Organism: Homo sapiens
Source: Harmonizome dataset LINCS L1000 CMAP Signatures of Differentially Expressed Genes for Small Molecules
Set type: small molecule perturbation
Association: gene-small molecule associations by differential expression of gene following small molecule perturbation
Measurement: gene expression by L1000 assay

Increased expression (13):
KCNMA1 TSPAN8 ERAP2 1060P11.3 POSTN PTGIS LTF DDX10 TIMP1 A2M WIF1 KLK11 FMOD

Decreased expression (5):
- PXDN (peroxidasin)
- SPON2 (spondin 2)
- NUSAP1 (nucleolar and spindle associated protein 1)
- PLK1 (polo like kinase 1)
- IGHM (immunoglobulin heavy constant mu)
